Organism: Homo sapiens
Source: Enrichr library LINCS L1000 Chem Pert
Set type: genes differentially expressed after treatment with a drug or compound
Resource: https://clue.io/

Up-regulated or higher (65):
ZSCAN16 RFX1 PLXDC1 NPRL3 ZYX ZZEF1 RRP8 ITCH SLC29A1 BIRC3 RPL18 SLC27A3 TBXA2R IDUA ZNF93 PLSCR2 TAF4 POLR1HASP SLC22A1 PHKA1 LAMB4 ENDOU RBM15B ZP2 ZNRF4
ADH5 CPOX ITGA8 ALDOB OXA1L PWP1 CNMD ZPBP P4HA2 ARL4C ARHGEF12 PXN ADD3 SUB1 SLC3A2 SLC30A10 ZNF84 IL6ST KCNJ5 LOC145678 SSTR3 NUDT9 SOD2 ASRGL1 MLEC
ODR4 APOA1 PRX ERLIN1 CIZ1 SNCA ZNHIT1 ZNF839 HUNK CD36 ALMS1 ANP32A ZSCAN12 SPINK2 ZRSR2

Down-regulated or lower (45):
- ADAM23 (ADAM metallopeptidase domain 23)
- AGBL5 (AGBL carboxypeptidase 5)
- AGXT (alanine--glyoxylate aminotransferase)
- AKT1 (AKT serine/threonine kinase 1)
- ALDH9A1 (aldehyde dehydrogenase 9 family member A1)
- ALDOA (aldolase, fructose-bisphosphate A)
- AMACR (alpha-methylacyl-CoA racemase)
- APBB2 (amyloid beta precursor protein binding family B member 2)
- ARHGEF3 (Rho guanine nucleotide exchange factor 3)
- ARID1A (AT-rich interaction domain 1A)
- ATF7IP (activating transcription factor 7 interacting protein)
- BCAR3 (BCAR3 adaptor protein, NSP family member)
- BCL7A (BAF chromatin remodeling complex subunit BCL7A)
- BCLAF1 (BCL2 associated transcription factor 1)
- BHLHE40 (basic helix-loop-helix family member e40)
- BLCAP (BLCAP apoptosis inducing factor)
- BTNL3 (butyrophilin like 3)
- CA4 (carbonic anhydrase 4)
- CD27 (CD27 molecule)
- CD7 (CD7 molecule)
- CDKN2D (cyclin dependent kinase inhibitor 2D)
- CLEC1B (C-type lectin domain family 1 member B)
- COL11A1 (collagen type XI alpha 1 chain)
- COL16A1 (collagen type XVI alpha 1 chain)
- COLGALT2 (collagen beta(1-O)galactosyltransferase 2)
- CORO1A (coronin 1A)
- CREBBP (CREB binding lysine acetyltransferase)
- CTNND1 (catenin delta 1)
- DFFB (DNA fragmentation factor subunit beta)
- ETV6 (ETS variant transcription factor 6)
- FAM149B1 (family with sequence similarity 149 member B1)
- FASTKD1 (FASTK mitochondrial RNA regulator 1)
- FOXG1 (forkhead box G1)
- GDI2 (GDP dissociation inhibitor 2)
- HDAC6 (histone deacetylase 6)
- HFE (homeostatic iron regulator)
- JPT2 (Jupiter microtubule associated homolog 2)
- MCM3 (minichromosome maintenance complex component 3)
- MYO1F (myosin IF)
- PIK3CA (phosphatidylinositol-4,5-bisphosphate 3-kinase catalytic subunit alpha)
- PIN1 (peptidylprolyl cis/trans isomerase, NIMA-interacting 1)
- RADX (RPA1 related single stranded DNA binding protein, X-linked)
- SBSPON (somatomedin B and thrombospondin type 1 domain containing)
- UTP25 (UTP25 small subunit processome component)
- ZNF395 (zinc finger protein 395)

Gene set: CPC014 NPC 24H-s1035-10.0
